Organism: Homo sapiens
Source: Harmonizome dataset LINCS L1000 CMAP Signatures of Differentially Expressed Genes for Small Molecules
Set type: small molecule perturbation
Association: gene-small molecule associations by differential expression of gene following small molecule perturbation
Measurement: gene expression by L1000 assay

Increased expression (16):
- ABLIM1 (actin binding LIM protein 1)
- ARHGEF2 (Rho/Rac guanine nucleotide exchange factor 2)
- ATP2B1 (ATPase plasma membrane Ca2+ transporting 1)
- CCNG2 (cyclin G2)
- DDIT4 (DNA damage inducible transcript 4)
- HERPUD1 (homocysteine inducible ER protein with ubiquitin like domain 1)
- HMGCS1 (3-hydroxy-3-methylglutaryl-CoA synthase 1)
- HMOX1 (heme oxygenase 1)
- INSIG1 (insulin induced gene 1)
- MMP1 (matrix metallopeptidase 1)
- MTSS1 (MTSS I-BAR domain containing 1)
- NUPR1 (nuclear protein 1, transcriptional regulator)
- PI3 (peptidase inhibitor 3)
- RBCK1 (RANBP2-type and C3HC4-type zinc finger containing 1)
- SHMT2 (serine hydroxymethyltransferase 2)
- TLE1 (TLE family member 1, transcriptional corepressor)

Decreased expression (5):
- AREG (amphiregulin)
- COL4A6 (collagen type IV alpha 6 chain)
- GALC (galactosylceramidase)
- HPGD (15-hydroxyprostaglandin dehydrogenase)
- TMEM47 (transmembrane protein 47)

Gene set: BRD-K01868942_3-(piperidin-1-yl)propyl-4-amino-5-chloro-2methoxybenzoate . Hydrochloride_A375_6.0_h_160.0_um
